# PIK3CA KD human GSE40564 sample 3033

Organism: Homo sapiens
Source: Enrichr library Gene Perturbations from GEO
Set type: genes differentially expressed after knockdown, knockout, mutation or overexpression of the named gene
Resource: http://www.ncbi.nlm.nih.gov/geo/

Up-regulated or higher (358):
LOC100420758, BCDIN3D-AS1, RPL7AP9, IGF2-AS, OR11A1, CLEC10A, SYP, CYP4F12, CEBPA-DT, ZNF696, UCN2, JSRP1, LASP1NB, RBBP8NL, C1QTNF2, PAX9, LOC100510086, LOC100286925, BCAR1, GKN1, CNTN2, PLEKHG5, LOC91450, LINC02716, GABRR3,
UPK3A, LOC100508591, TBC1D29P, RNF186, TNFRSF10A-DT, HAO2, OTX1, HRH2, GDAP1L1, DUSP13B, TMEM270, RIMS4, HHAT, HADHAP1, SLC38A3, CRYBB3, PLA2G4F, NPFFR1, ACP5, SPRYD4, SACK1G, PKDCC, CERS4, BCL2A1, LOC346887,
RPS2P45, PROC, FOXA3, NYX, LOC254028, ARHGEF16, ARMC5, MYOG, LOC100128909, LOC284112, TMEM38A, TPSAB1, HAPLN3, KLKB1, SLC52A1, CNTROB, INKA1, FUT5, FGG, SLC35D4, DEGS2, HPN, NR5A1, EPHB4, TIGD5,
CES4A, NGF, KCTD11, CDH15, FKBP6, LINC00445, IGHV4-31, SMIM1, CLDND2, PACSIN3, CPNE9, PPY2P, UNC13D, NUPR1, TRPM5, LOC389332, MUC6, LOC100286999, MYL6, LOC100507316, SLC22A6, CRHR1, CABP2, PRPS1L1, SNORA37,
TRPC5OS, ACTL7A, DZIP1L, PWWP2B, MAGEL2, LOC388210, SAA2, PDGFRB, FAM186B, DUX4L7, LOC100506563, CTRB1, MRGPRF, TSPYL6, SEMA6B, L1TD1, LOC149401, LIM2, LRRK1, SPACDR, CSPG4P2Y, GIT1, SLC10A3, IGLON5, PSORS1C3,
DEFA4, LOC729580, CHCT1, LGI4, RRP7BP, LOC148696, MNMIP1, LOC100287331, TTTY6, APCDD1L, CRYGB, WFDC21P, SOX15, EPN1, LIF, ZNF524, IGHA1, MAGEA8, PRKAG3, RHBDF2, LTB4R2, LAX1, ARRDC1-AS1, ADAMTS7, CCIN,
TSPAN10, TMPRSS5, SKAP2, VWA5B2, CLSTN3, COPG2IT1, TLCD3B, ZNF793, MZB1, ZMYND15, PRDM8, ADAMTS16, LOC102724094, GSDMD, LOC100128334, TNF, MUC3B, KRTAP4-3, ATAD3C, NPSA, ZNF366, CELA2B, LOC642980, CRLF2, GABRR2,
KCNQ1DN, ATP2A1, SH2D4A, LOC100289641, DPF1, LOC728297, GP1BB, HMX1, RGN, ROM1, CD72, LOC283335, PTMS, WDR83, PHETA1, DLG4, ARHGAP33, KIF7, PLA2G10, CYMP, CHRD, LOC151174, MSN, VRTN, CIMAP1B,
PLEKHN1, HCP5B, VN1R3, ABHD16B, FLJ36848, VCY, BBC3, LOC101927040, TNFRSF13B, FAM93B, CCR10, MLXIPL, CGB5, LOC100287005, JMJD7, IGFALS, SETD1A, GCNT3, CTF1, LOC100288221, TMC6, NIBAN2, LOC100506318, SLC49A3, ANKRD2,
TBC1D10C, CEMP1, B3GNT8, MAGEC2, MIR503, ADAMTSL5, LOC100506076, SSTR5, CDRT15L2, TRIM17, LOC157860, EBI3, ZNF205, SERPINA5, OR10H2, LOC100507492, LOC100129516, YBX1P2, FKBP2, LY6D, PDE1B, TBX4, LOC100506882, CTAG2, TMEM151A,
LINC00958, HGC6.3, NEUROG3, CES1P1, SPATA3-AS1, NACC1, SRXN1, FAAH, DOHH, LGI3, OR1I1, ACTL8, ACTC1, TTC9B, SUGCT, CRABP2, PLAAT4, ARID5A, PTPRH, FGF21, EBF4, LGALS2, TNFSF12, HRES1, EGFL7,
LOC728061, CDRT15, ZSCAN2, LOC100507028, IL36R, EPN2-IT1, CDX4, COL26A1, SIGLEC17P, AZU1, LOC100505574, DEFB103B, SART1, ELFN1, TXNL4A, IL34, LOC143188, RILP, LOC100506002, B4GALT2, ROPN1B, MSI1, HUNK, LOC100505811, FANCE,
FAM99B, RBAKDN, AMER1, LHB, CHST8, TCF15, MPPED1, TULP2, ADRA2B, POLR2J3, FERMT3, APLN, SLC5A8, IGLC1, RRP9, ALDOAP2, GUCY2D, ACKR1, FOXB1, MGMT, B9D2, OSGIN1, FOXO4, MBD3L2, S1PR2,
LOC100132874, RPL39L, SSC4D, ADAD2, ADAMTS10, ZNF295-AS1, S1PR4, TMEM114, IFI27L2, CEND1, MLC1, TNNC1, RBM3, KHDC1L, GPIHBP1, CPLX3, NEU2, UCN, UNGP2, CYP11B2, REG3A, OR2F1, RASAL3, TLDC2, TTTY14,
TP53I13, CRYGA, TMEM238, CNIH3, ARHGAP27P1, MGAT3, TUBA4B, AFP

Down-regulated or lower (242):
ABHD17C, ABHD8, ACAD8, ACO1, ADD3, ADGRL2, ADM, AK4, ALDOC, ANKRD27, ANKRD37, ANKRD46, AP3M1, APPL2, ARHGEF3, ARL6, ARLN, ARMCX2, ARMCX3, ARRDC4, ATG5, AWAT1, BEST4, BHLHE40, BNIP3,
BNIP3L, C12orf60, C4orf46, CA14, CA9, CARD8-AS1, CCDC148, CCDC183, CCDC27, CCDC89, CCNP, CENPT, CIART, CNEP1R1, CRB1, CREG1, CRYZ, CUTC, CYP20A1, DDIT4, DENND4A, DEPDC7, DLEU1, DNAJC3, DSN1,
E2F6, EAF1, EEF2K, EFCAB3, EGLN3, EID2B, ERRFI1, ETAA1, EWSAT1, EXOC8, FAM111B, FAM114A2, FAM89A, FBXL4, FKBP9, FZD6, GABPA, GABPB1, GBE1, GLCE, GOLPH3L, GPR137B, GPR137C, GPR158, GPR160,
H19, H2AC6, H2BC15, H2BC21, H2BC8, HACE1, HAUS3, HILPDA, HPSE, HSPA4L, HTR1B, HYKK, ICAM5, IFIT1, IFNB1, IL17F, INAFM2, INTS6, IQCB1, ISM1, KCTD12, KCTD9, KDM5D, KIAA0087, KIFC2,
KISS1R, LCOR, LGSN, LHX8, LINC00526, LINC00659, LINC01215, LNPK, LOC100129917, LOC100130741, LOC100132884, LOC100505730, LOC100506100, LOC100506207, LOC100506661, LOC100507239, LOC101927379, LOC101929153, LOC113230, LOC284240, LOC284788, LOC284798, LOC285638, LOC729088, LOC729162,
LRIF1, LRRC10B, LRRC49, LYSMD1, MAFF, MAP3K1, MICU3, MOB1A, MXI1, NCEH1, NDRG1, NEUROD4, NFIL3, NID2, NKX2-2, NPW, NRN1, NTAQ1, OLIG1, OLMALINC, OR4D2, ORC1, P4HA1, PALS1, PCDH8,
PCLO, PCOLCE-AS1, PDK1, PDK3, PDZD8, PFKFB3, PGK1, PGM1, PHACTR2, PIK3C2B, PKIA, PLAGL1, PLD5, PLEKHA1, PLEKHA2, PLOD2, POLR1G, PPIC, PPP1R21, PPP3CB, PPRC1, PRELID3A, PRKX, PRMT9, PSTPIP2,
PTGR2, PTH2R, PYROXD1, RAB39B, RALB, RBAK, RBM4B, REPS2, RFX7, RGS7BP, RSBN1, RUNDC3B, SAMD13, SAMTOR, SCAI, SCGB2A1, SCN9A, SERTM1, SH3BGRL2, SIAH2, SLC9A6, SLFN11, SNX30, SOAT1, SOX2-OT,
SOX7, SP7, SPAG4, SPAST, SPEM2, SPHAR, SPON1, STARD4, STXBP5, TBL1Y, TCEAL8, TCEAL9, THAP1, TLX3, TMEM132D, TMEM183A, TMEM255A, TMEM35A, TMTC3, TSPO2, TTTY15, UGDH, USP3-AS1, USP9Y, UTP25,
VEGFA, VLDLR, WDR47, ZBTB6, ZBTB9, ZC3H11A, ZFP69, ZNF284, ZNF300, ZNF480, ZNF615, ZNF616, ZNF624, ZNF654, ZRSR2P1, ZSCAN12P1, ZUP1

Study: GSE40564
